Set: Peri-Pulmonary Vein Atrium Tbx5-Dependence GSE128870 1
Species: Mus musculus
Database: Enrichr library RNAseq Automatic GEO Signatures Mouse
Study: GSE128870
Set type: genes differentially expressed between conditions of a GEO RNA-seq study

Up-regulated or higher (250):
Ackr4, Acta1, Adamts2, Adamts1, Akr1e1, Aldh18a1, Ankrd1, Ankrd23, Anp32b, Aoah, Arhgap11a, Arhgap19, Aspm, Aspn, Atf3, Atp5if1, Aurkb, Bag2, Bak1, Bambi, Bcl6b, Brca1, Bub1, Bub1b, C1qb,
C1qtnf6, Carhsp1, Casq1, Cav3, Cavin4, Ccl8, Ccn1, Ccna2, Ccnb2, Cd163, Cd207, Cd300c2, Cd44, Cd68, Cdk1, Cdkl1, Cenpe, Cep55, Cfl2, Ckm, Ckmt2, Clec4a3, Col16a1, Col4a1, Col5a1,
Col8a1, Csrp3, Ctps1, Cttn, Cxcl16, Cystm1, Dck, Depdc1a, Des, Dlgap5, Dnpep, Dusp6, Dynlt1b, Ecscr, Ect2, Edn1, Emp1, Enpp6, Ereg, Fbln2, Fbn1, Fbxl22, Fcgr3, Fhl1, Fstl1,
Fstl3, Fuca2, Gapdh, Gas2l3, Gask1b, Gins2, Gm12669, Gm14387, Gm14421, Gm16363, Gm6505, Grb10, H1f1, H1f3, H2ac10, H2bc11, H2bc15, H3c7, H4c6, Hand2, Hbegf, Hcfc1r1, Hfe, Hif1a, Hint2,
Hmox1, Hspb1, Hspb6, Icam1, Idh2, Ier3, Ier5, Ifngr2, Igfbp7, Iigp1, Iigp1c, Iqgap3, Itga5, Itga9, Itgb1bp2, Ivns1abp, Kcnj15, Kif11, Kif15, Kif20a, Kif4, Klf6, Knstrn, Kntc1, Kpna2,
Lad1, Lair1, Lbh, Lgals1, Lgmn, Lilrb4b, Lmod2, Lmod3, Lrtm1, Maged2, Masp1, Mastl, Matn2, Melk, Memo1, Meox1, Mfap5, Mki67, Mpi, Mrc1, Mrps23, Ms4a6b, Ms4a6c, Ms4a6d, Mxd3,
Mybpc2, Mybpc3, Myh8, Myl1, Myl3, Myom1, Ncapg, Nid1, Nppb, Nqo1, Nt5e, Nuak1, Nusap1, Nxpe5, Or5au1, Otud1, Otud6b, Parpbp, Pask, Pdlim1, Pdlim3, Pdlim5, Phldb2, Pimreg, Pkdcc,
Pknox2, Pkp2, Plekho1, Plk2, Pln, Plod2, Postn, Ppp1r3a, Ppp1r3c, Prc1, Ptges3l, Rab31, Racgap1, Radx, Rangrf, Rasl11b, Rcan1, Rras2, Rrp12, Samd5, Sap30, Scube2, Serpinb6b, Serpine1, Sfrp2,
Sgo2a, Sh3bgr, Siglec1, Sirpa, Slc25a13, Slc38a2, Slco1a4, Slmap, Smim5, Socs2, Sparc, Spcs3, Spon1, Stard8, Sugct, Svep1, Tacc3, Tcap, Tecrl, Tesc, Tgm2, Tlr13, Tlr4, Tlr7, Tmem100,
Tmem164, Tmx1, Tnfrsf12a, Tnnc1, Tnnt2, Top2a, Tpx2, Trem2, Trib2, Trim47, Ttk, Tuba4a, Twf2, Ubald2, Upp1, Vcam1, Vcan, Vsig4, Vwf, Wdr1, Wfdc17, Xirp1, Zfp1003, Zfp970, Znf41-ps

Down-regulated or lower (250):
Ablim2, Acbd4, Acsm3, Acy3, Adam11, Adamts7, Adcy1, Adora1, Aif1l, Aldh16a1, Aldh1b1, Aldh3b3, Alox8, Angpt1, Ankrd50, Ankrd63, Appl2, Arfgef1, Arhgap24, Arl5a, Art1, Asb14, Atl2, BB114814, Bbs10,
BC004004, BC025920, Bmal1, Bmp2, Bmp3, Brsk2, Cacna2d2, Cacna2d3, Camk1d, Camk1g, Cbfa2t3, Ccn4, Ccng2, Cdcp3, Cdh22, Chdh, Chrm2, Chrna10, Cilp2, Clcn1, Clu, Clvs1, Cmya5, Cntf, Cntfr,
Cntn2, Coch, Cpne5, Cracd, Cracr2a, Ctnnal1, Cux2, Cyria, D630045J12Rik, D830039M14Rik, Daam2, Dbh, Dgat2, Dglucy, Dhdh, Dhrs11, Dixdc1, Doc2g, Dsc2, Entpd4, Entpd4b, Entpd5, Epb41, Epha3, Epha4,
Extl1, Fam234b, Fat3, Fcamr, Fgf12, Fgf13, Fig4, Flrt1, Fmo5, Fntb, Gabrr1, Gdf7, Gja1, Gja5, Gltp, Gm31520, Gne, Gpr158, Gprasp1, Gprasp2, Gprin3, Gpx3, Gse1, Gsn, Gstm6,
Gstm7, Gucy1a1, Gucy2e, H4c9, Has3, Hcn4, Hgfac, Homer1, Hook1, Hopx, Ica1, Ifit1bl2, Il15ra, Jam3, Kazn, Kcna7, Kcnj3, Kcnj5, Kcnv2, Kdm6b, Lamb3, Lancl3, Leo1, Lgr6, Lingo1,
Lmntd1, Lonp2, Lpin1, Lrp13, Mapk10, Max, Mdga1, Mettl21e, Mlana, Mov10l1, Mrm1, Mrps6, Mybphl, Myl4, Myl7, Mylk4, Myoc, Nat8f3, Ndc1, Neb, Npas2, Nr1h3, Nudt12, Nudt4, Nudt8,
Olfm1, Opcml, Osbp2, Osbpl6, P2ry1, Padi2, Pam, Panx2, Pdlim4, Pdzrn4, Phactr1, Phkg1, Pip4k2c, Pkd2l2, Pla2g4e, Plb1, Plcd3, Plcl1, Plekha7, Podn, Ppp1r13l, Ppp1r1b, Prkag2, Psd3, Ptgfr,
Ptgr3, Pum3, Pwwp4c, Pwwp4d, Pxylp1, Pzp2, Rab33a, Rab3b, Rabgap1l, Rap1gap, Rbfox1, Rbm19, Reep5, Retn, Rgs2, Rgs7, Rhbdl3, Rnpepl1, RP23-234F23.1, RP23-9C19.1, RP24-560O24.2, Rps6ka6, Rtl3, Rxfp1, Sds,
Sbk2, Sbk3, Scd2, Scn10a, Scn5a, Sfrp5, Sgk3, Sh3kbp1, Shisa2, Slc1a7, Slc22a23, Slc22a3, Slc25a26, Slc26a6, Slc5a3, Slc7a7, Slc8a3, Slc9a2, Sln, Slx1b, Smarcal1, Sned1, Sphkap, Stard10, Stat5b,
Stum, Sytl2, Tbc1d1, Tbc1d10c, Tbx3, Tecr, Tenm4, Tg, Tmem163, Tmx4, Tom1, Trim11, Trim68, Tsc22d4, Vsnl1, Xrcc5, Yjefn3, Zbtb26, Zbtb8os, Zfp184, Zfp275, Zfp385b, Zfp579, Zfp773, Zrsr2-ps1
